Gene list: resveratrol DB02709 mouse GSE62194 sample 3466
Species: Mus musculus
Database: Enrichr library Drug Perturbations from GEO
Study: GSE62194
Set type: genes differentially expressed after treatment with a drug or compound
Resource: http://www.ncbi.nlm.nih.gov/geo/

Up-regulated or higher (312):
AI118078 Sqor Hbb-bt Septin7 Aqp1 Tmem184c Sirpa Gm5643 Hnrnph2 Plekha3 Fbxo45 Cabp2 Pcdhb17 Dld Dhrs4 Prpf38a Timp4 H3c13 Jam3 Cidea Hdac8 Stmn4 Gcg Casp1 Bex1
Ndufb10 Zfp385c 2410004B18Rik Lyz2 Rps3a1 Steap1 Selenof Gal Pcdhgc3 Cacybp Fam13a Foxc2 Usf1 Eno1b Gatm Wfdc2 Pcp2 Agpat3 Chmp5 Smu1 Rrp1 Alg13 Hexb Kcne2 Jmjd1c
Sarnp Zbtb8os Ttc9 Tspan13 LHFP Phgdh Itpr1 Cabp7 Plscr2 Cacng7 Ca13 Calb2 Eif3h Nmnat2 Gpbp1l1 Atp6v0c Nrep Hoxd4 Sulf1 Fabp7 Clvs1 Slc71a2 Dcn Srsf5 Ppp1cc
Zic3 Usp3 Cd53 Rbm45 Vma22 Polr2k Snrpd3 Vamp8 Cox7b Snapc5 Slc13a4 Sdhd Glrb Tma7 Rpl22l1 Il20rb Prkcg Gng11 Fzd1 Tspyl4 Hnrnpu Dynll2 Usp25 Tmem14a Nipsnap2
Amd1 Hnrnpa2b1 Txnrd1 Npc2 Ctss Bcl2l1 Alas2 Krt24 Mog Pcna Ppp1r17 Cdh1 Fus Kctd12 Paics Hspa5 Scaf8 Kdsr Oard1 Tuba8 Metrn Etv1 Mtif2 Vbp1 Msn
Sucla2 Eif4b Ndufb4 Rnf115 Gabra6 Nkain1 Ptma Spon1 Sparcl1 Mcu Ttr Top2b Nol7 Erh Erp44 Tmem178 Nudt3 Fkbp7 Mrgprf Crtam Ccdc91 Adcy1 Eef2 Psmc6 Corin
Trappc3 Ccng2 Nmu Gdf10 Rbp1 Actr10 Gpx8 Tmed2 Enpp2 Kl Mdfic H2-Aa Ccni Fn3krp Sh3gl2 Rsu1 Gpm6b Rida Slc1a6 Pcdh9 Ndrg4 Cycs Rnf114 Hbb-b2 Vim
Ube2z Calml4 Ywhae Stk17b Srgn Arl4c Sla Fig4 Cldn2 Ndufb9 Gna12 Sumo3 Tmem161b Vps4b Taf9 Bmyc Tubb2b Cdc26 Ncoa4 Spcs2 Ddah2 Cetn2 Id2 Atf5 Hoxb7
Mettl23 Eps8l2 Nampt Rack1 Gng5 Aldh1a1 Hoxb5 Paip2 Mpp3 Sp5 St3gal2 Idi1 H3f5 Gm14325 Asgr1 Tspan3 Hes3 Yipf5 Glul Clcn4 Snx5 Nbr1 Hoxb6 Dnajc8 Ecrg4
Tlx3 Tspan9 Swi5 Ca4 En2 Klhl24 Zic1 Sostdc1 Wdr44 1110059E24Rik St18 Clic6 H1f0 Ggact Higd1a Impa1 Eid1 Eif4g2 Psmd6 Pld5 Cct5 Hoxa5 Il22b Hoxb4 Hsp90aa1
Nono Hnrnph3 Gria4 Tpt1 Glra1 Defb11 Eomes P2ry12 Cyb5d1 Gfap Vhl Pmpcb Hoxc6 Atp5f1e Snx3 Fbxl3 Bhlhe22 Ucma Btbd3 Sptssa Haus3 Phyhipl Atp5f1a Acad8 Slc3a2
Mxi1 Rad21 Slc12a5 Hsd17b11 Lgals3 Cep72 Emc7 Tom1 Dctn1 Rpl7a Akr1b7 Tmed9 Ramp3 Gabrd Gbx2 Il16 Map2k1 S100b Tuba3b Hk2 B3gnt5 Folr1 Atl2 Cdc123 Igf2
Vti1b Gdi2 Ogn Lin7c Clic1 Cbln1 Sycp1 Neurod1 Abce1 S100a10 Prph Rraga

Down-regulated or lower (288):
6430411K18Rik, 6430548M08Rik, Loricrin, Abcg1, Ache, Actb, Adgra1, Adgrb1, Adgrb2, Ago2, Agrn, Ahdc1, Ahi1, Akap8l, Alk, Apbb2, Apc2, Arhgap32, Arhgap39, Asap2, Ass1, Atg9b, Atp13a2, AW551984, Axin2,
Bahd1, Barhl1, Basp1, Baz2a, Bcl11b, Bnip5, Brinp2, C1ql2, C2cd4c, Hpca, Cacna1h, Cacna2d1, Cad, Camk2a, Camkv, Carmil3, Cartpt, Cckbr, Ccnd2, Cdc42bpb, Cdhr1, Chd5, Cherp, Chst1, Cnih3,
Cnnm1, Col16a1, Col26a1, Col4a1, Col4a2, Cpeb3, Cpne4, Cpne6, Crhbp, Crocc, Crtc1, Crtc3, Crym, Cspg5, Ctxn1, Cx3cl1, Cyp4f15, D130043K22Rik, Dact2, Dapk1, Dbn1, Ddc, Dennd1a, Dennd6b, Dgkk,
Cit, Dlgap2, Dlgap3, Dok3, Dot1l, Drd1, Dusp7, Dusp8, Dync2i1, Eif4ebp2, Elfn1, Elfn2, En1, Enc1, Ephb6, Epop, Erdr1x, Evc2, Fam171a1, Fam193b, Fibcd1, Flrt1, Foxp1, Frmpd3, Fscn1,
Gaa, Gabrb1, Gata2, Gata3, Git1, Glra2, Gnai2, Gng4, Gpr83, Grb10, Grik5, Gsk3b, Gtf3c1, H1f10, Hdac4, Hdac7, Helz, Hes5, Hipk2, Hpcal4, Hrh3, Hsf4, Icam5, Ier5l, Igsf9,
Inha, Iqsec3, Jag2, Jph3, Jph4, Junb, Kalrn, Kcnf1, Kcnj4, Kcnv1, Kctd4, Ky, Lcn2, Ldb2, Lhx9, Lingo1, Lmo3, Lmtk3, Lpin2, Lrfn2, Lrg1, Lrrtm1, Ly6h, Mas1, Mef2c,
Meis2, Mid1, Mmp15, Mpped1, Mvb12b, Ncan, Ncdn, Ncor1, Ngef, Arc, Nos1ap, Notch3, Nptx2, Npy1r, Nrgn, Nrp1, Nsg2, Ogfod1, Onecut2, Otx1, P4ha2, Pak3, Palm, Pcdh17, Pcnx2,
Pde1a, Pde1b, Pde2a, Peg3, Phf2, Pip5kl1, Pitpnm2, Plekha5, Plin4, Pnma2, Podxl2, Pou3f1, Ppp6r1, Pkd1, Prkg2, Prr7, Prrc2a, Prrt3, Ptk2b, Ptpn5, Ptpro, Ptprt, Purb, Rapgef5, Rasl10a,
Rassf5, Rgs9, Rin1, Cck, Rln3, Rpp25, Rprm, Rprml, Rxfp3, Ryr3, Scn1a, Sema3f, Senp1, Sertm1, Setd1a, Sez6, Sgsm1, Sgsm2, Shox2, Sipa1l1, Slc17a8, Slc18a2, Slc25a42, Slc35f4, Slc45a1,
Slc68a1, Slc6a11, Slc6a3, Slc6a4, Slc6a7, Slitrk3, Slitrk5, Smpd3, Snhg11, Sobp, Srpk3, Srsf12, Ssbp4, St6galnac5, Stx1a, Susd4, Syt16, Syt5, Tac1, Tafa1, Tal1, Tbr1, Tcf7l2, Tenm3, Tenm4,
Tfap2d, Timp2, Tmem121b, Tmem179, Tmem259, Tmem91, Tmem94, Tnnt1, Tph2, Trp53i11, Tspoap1, Ttc14, Ttyh3, Ubqln4, Ucn, Ulk1, Unc13b, Unc80, Usp29, Vat1, Vgf, Vstm2b, Vstm2l, Vwc2l, Vwf,
Wwc1, Xlr4a, Xpo6, Xpr1, Ydjc, Zbtb7a, Zbtb7c, Zcchc12, Zdhhc21, Zfhx3, Zfr2, Zmynd8, Znrf1
